Gene set: LJP006 PC3 24H-saracatinib-10
Species: Homo sapiens
Database: Enrichr library LINCS L1000 Chem Pert
Set type: genes differentially expressed after treatment with a drug or compound
Resource: https://clue.io/

Up-regulated or higher (62):
TSPAN8, PIK3C2B, ANK3, DICER1, AKR1C2, SERPINA1, HMGCR, RHOBTB3, EPHA3, ENPP4, DEPTOR, IDI1, GUCY1A1, PRUNE2, TXNIP, ACAT2, S100A9, DCN, KDM5D, SESN1, CBR3, TMT1A, MAMLD1, GSTA4, NEFH,
MYO5C, SQLE, AKR1C3, DHCR7, GATM, MID1IP1, CCP110, PTPRD, SOSTDC1, ALDOC, CYP1B1, SPDEF, NREP, SLIT2, AGR2, NKX3-1, STK26, SCNN1A, SCD, FXYD3, CRYBG1, HMGCS1, MAGEA6, BLNK, DDX3Y,
CADM1, INSIG1, SOX4, MAGEA12, ETV1, LDLR, FDPS, MAGEA3, CIAO3, TNFRSF21, TIPARP, FDFT1

Down-regulated or lower (29):
ARL4C, CAMK2N1, CCND1, CD36, CLTB, CXCL14, CXCL8, CXCR4, DSP, EPB41L2, F3, FABP4, IGFBP3, KRT6B, MALL, MICAL2, MT1E, NUAK1, PDE2A, PI3, PODXL, SERPINE1, SLC39A14, SPRR1B, TCFL5,
TFPI2, THBS1, TRD, TRDV3
